Organism: Homo sapiens
Source: Enrichr library LINCS L1000 Chem Pert Consensus Sigs
Set type: genes differentially expressed after treatment with a drug or compound
Resource: https://maayanlab.cloud/sigcom-lincs/#/Download

Up-regulated or higher (247):
SORL1, ENTPD1, PON3, AHSP, LSM5, ZG16, TXNL4B, ALCAM, ITGA3, TCTA, MT1H, SFTPA2, SYT17, FXYD5, MARK4, SLC23A2, TGFB1, KYNU, PLAC8, APOC3, TNFRSF10B, AQP9, SERPIND1, NES, GANAB,
APOC1, EMP2, BCHE, PRKCA, IKZF1, ARHGDIB, FZD6, PPP1R14B, CDCA4, CPD, IGSF3, IFI16, CAPG, MXI1, HP, SLC25A37, CA2, SST, WDR37, RIOX2, APOB, CPS1, FGL1, DAP, CSF1R,
NFKB2, TTC3, SFTPC, ARG1, SLC4A1, PTPRE, NFIB, CRYBG1, RPS6KA3, EFHD1, MAZ, NEBL, EHD4, CRYBG3, MST1, GPNMB, PDCD4, C9, OXTR, STON1, OBSL1, ELANE, PIEZO1, C8B, LYPD1,
MT1G, CD93, RSL1D1, HLF, ERBIN, ST6GAL1, ZKSCAN1, LRRFIP1, GNAS, TFAP2C, MT1F, GLUD2, IFI44L, KCTD12, ALAS2, RNASE2, KCNN4, CYP2C8, SLC43A3, GALNT2, CD53, FEZ1, CD99, OPN3, BSG,
AHNAK, TTR, SERPINA3, CCR7, SOX11, AZU1, GC, RGCC, PAK4, SEMA5A, MAN2B1, CXCL10, DHRS2, ABCG2, FGA, ADA2, F12, RAB11FIP1, CD4, MATN2, ALDH3B2, CLEC11A, DDX3X, BLVRB, TAL1,
NCF2, SNRPE, PIK3CD, MAGEA1, NRIP1, ZNF580, FRY, EIF4G1, TMEM255A, PLA2G15, SFTPB, CTNND1, CHL1, RNF11, LMO2, SMYD2, SF3A2, IGSF6, FGG, WDR1, CREB3L2, KAT2B, CLC, GALNT6, ATAD2,
C5, COL4A5, MT1E, UBE3C, CTNND2, TAF10, APCS, SHROOM2, MAGEA6, MAGEA12, HMG20B, CXADR, CD302, SELL, ALB, VPS51, STXBP2, YBX1, MLPH, ANOS1, FCGBP, ZYX, OGT, PAN2, CCDC6,
TPM4, NT5DC2, FMO3, ISG15, FOXG1, TFRC, CANX, DOCK10, MYOF, DPYD, FBP1, UCP2, SRGN, XPO7, LAMP3, MT2A, PRTN3, CTTN, ICAM1, FAM3C, DEFB1, MT1HL1, LCP1, FAXDC2, EPB42,
NUDT4, PEG10, CAPRIN1, HUWE1, TFR2, CHN1, CENPF, TACSTD2, ASPM, CDK5R1, REEP5, SRSF1, CHST2, PLXNB2, SLC6A14, TNFSF10, CFHR2, RUNX3, MDFIC, SLC1A1, GSDME, AR, PNMA8A, RAPGEF2, BST2,
STEAP3, CRK, RAB17, CHI3L1, SH3BP4, MAGEA3, RAD23B, MEX3D, FCER1G, HEY1, PDLIM1, CPOX, HAL, KCTD5, NOTCH2NLA, NAV2, ADAM19, UBAC1, CDC20, HMGA1, KLK11, APOC2

Down-regulated or lower (247):
THBS1, CTSK, TAGLN, PARP2, MYH11, FOS, CCN3, C1S, COL3A1, DDR2, NTS, CILP, RPIA, ACAA2, FBLN1, SORBS2, FBLN5, OLFM4, CIDEC, STK39, LPAR1, CRISPLD2, SLC47A1, NFU1, IGFBP5,
TPSAB1, ITGAE, NSDHL, COL9A3, DPYSL2, PLSCR3, CYP1B1, NAP1L3, AZGP1, IGFBP6, TULP4, TRAF5, ISG20, ENPP4, PFKFB3, JAM3, COL2A1, CALB2, PDZRN3, EPHA3, P2RX5, PTCH1, GRIA2, BGN, NEFH,
UCHL1, KCNK3, SLC2A3, CXCL12, HSPB7, GCNT3, AGTR1, IDO1, RHOB, GPX2, ACTA1, MCOLN1, TM4SF20, DLX5, TGFA, PGAM1, CEACAM5, CRYM, SPARCL1, DDIT3, DERL2, UPP1, ANK2, EPCAM, RGS13,
PERP, P3H2, NNMT, PELI1, RNASE1, DCLK1, MFAP5, OGN, SAT1, SFRP1, ACTC1, ELN, CHGB, OSBPL10, COL16A1, COMP, PRKACB, PCOLCE2, MAP7, CHN2, CYTL1, AKR1B10, STAT3, AOC1, MSMB,
FRZB, COL14A1, S100P, FAM162A, VOPP1, CXCL8, RCAN2, MYH2, NFASC, GJA1, TENM3, PDZK1IP1, SFRP4, NRCAM, AEBP1, TPPP3, CIAPIN1, PLN, CLEC2B, MTHFD2, ALDH1A1, OLFML2B, SFN, PI3, GPX3,
ABLIM1, FBN1, EREG, SEMA6A, MMP3, SCGB2A1, MGP, MXRA7, PENK, TBC1D31, TNFAIP6, COXFA4, PLPP3, BIN1, DCN, LCN2, SCD5, IL6, PIGT, NDRG2, DEPTOR, SERPINE2, C1R, RPA3, KAZN,
CD79B, ANXA13, F13A1, NAMPT, COX7A1, PHYH, ADM, ZDHHC11, TCEA2, RPS4Y1, ADAMTS1, IGF1, LYVE1, ID1, CXCL5, PMP22, G0S2, SLCO3A1, ADIPOQ, TLK2, SERPINB5, THBS4, KRT6A, DDAH1, THY1,
TSPAN8, FKBP1B, NDN, MYOT, CRIP1, TPSB2, SELENOW, DES, TFPI2, KCNE4, TWIST1, EMX2, CEACAM1, RXYLT1, ALDH3A2, MALL, AKR1C1, PTGIS, FBN2, SEL1L3, CHRDL1, GNG11, CRISP3, TPD52L2, ACTR6,
ALDH1A3, AKR1C2, AREG, PCOLCE, AKR1C3, FAP, MTCL1, LGR5, MEOX1, ATP1A2, MYBPC2, AIMP2, TNFRSF11B, CCN2, VPS35, MFAP4, ZNF423, KRT23, HTR2B, AKR1B1, ECM1, FSTL1, DACT1, SCGB1D2, LGMN,
SPINT2, FBLN2, HSPG2, TXNDC9, DNAJB1, MRPS30, TFF3, COL15A1, CHAC1, TPD52L1, BDH2, TSPYL5, PDGFRA, DLK1, CEACAM6, CXCL1, PLPP1, LUM, PDE9A, RND3, SYNE1, HSPH1

Gene set: SA-1456220
